Organism: Mus musculus
Source: Enrichr library RNAseq Automatic GEO Signatures Mouse
Set type: genes differentially expressed between conditions of a GEO RNA-seq study

Up-regulated or higher (250):
1700025G04Rik, Abcb1a, AC149090.1, Acss2, Adgre5, Adora2a, Adrb1, Ahnak, AIM1, Akna, Antxr2, Anxa2, Anxa6, Apaf1, Aplp2, Apobr, Arap2, Arhgap10, Arhgap25, Arhgap26, Arhgap31, Armc7, Arsb, As3mt, Asap2,
Atf6, Atp2a3, Atp2b1, Atp2b4, B4galt5, Baiap3, Bhlhe40, Bicral, Ca5b, Capn2, Casp1, Ccdc50, Ccdc88c, Ccl4, Ccl5, Ccnd3, Ccpg1, Ccr2, Cd44, Cd48, Cd82, Cdc42ep3, Chsy1, Cited2, Clic4,
Cobll1, Coro2a, Crybg3, Ctla2a, Ctsa, Ctsd, Cx3cr1, Cyria, Dennd4a, Dennd4c, Dennd5a, Hrh2, Dock5, Dusp5, Eea1, Efhd2, Ehbp1l1, Endod1, Entpd1, F2r, Fasl, Fcho2, Fgl2, Flna, Fyn,
Gdf11, Gm15459, Gna15, Gnptab, Golim4, Gprin3, Gsap, Gss, Gvin2, H2-D1, H2-Q7, Hip1, Hmgb2, Hopx, Id2, Ifitm10, Ifng, Ifngr1, Ikzf3, Il10ra, Il18r1, Il18rap, Il2rb, Iqgap1, Iqgap2,
Itga1, Itga4, Itgal, Itgb1, Itgb2, Kif5c, Klf10, Klf2, Klf6, Klra14-ps, Klra9, Klrc1, Klrc2, Klrd1, Klre1, Klrg1, Klrk1, L1cam, Lair1, Lamc1, Laptm5, Lats2, Lfng, Lgals1, Lpin1,
Ly6c2, Macir, Map7d1, Mapre2, Mdfic, Mical1, Mmachc, Mylip, Myo18a, Myo1f, N4bp1, Nabp1, Naip2, Nbeal2, Ncald, Nfat5, Nfic, Nhsl2, Niban1, Nipal3, Nkg7, Nod1, Notch2, Nptn, Nrp1,
Nsd2, Nsmaf, Nucb1, Os9, Osbpl3, Oxr1, Pacsin2, Peak1, Pfkp, Piezo1, Pik3ap1, Pim1, Plec, Plek, Plekhg3, Plekhm3, Plekho2, Pogk, Rpa2, Polr2a, Ppp1r12a, Prdm1, Prf1, Prr13, Prune1,
Ptger4, Ptms, Ptpn13, Ptpn4, Ptpre, Ptprj, Pxylp1, Rab11fip4, Rab8b, Racgap1, Rap1b, Rap1gap2, Rap2a, Rbl2, Reep5, Rgs1, Rgs3, Rnf19b, Rnf216, Rora, Rrbp1, Runx1, Runx2, Runx3, S100a10,
S100a11, S100a6, S1pr5, Selplg, Sema4a, Sla, Septin11, Serinc3, Serpina3g, Serpinb9, Sfi1, Sh2d2a, Slamf7, Slc20a1, Slc25a24, Slc2a3, Slc4a7, Slc9a9, Smad3, Snx10, Spata13, Spn, Srgn, Ssh1, St3gal6,
St8sia4, Stard10, Stk32c, Syne3, Syt11, Sytl2, Sytl3, Tbx21, Tgoln1, Tm6sf1, Tnfrsf1b, Trbv12-1, Trip4, Ttc39c, Usp48, Vim, Vopp1, Xylt1, Ybx3, Ywhaq, Zbtb38, Zeb2, Zfhx2, Zmiz1, Zyx

Down-regulated or lower (250):
Ablim1, Ccr9, Actn1, Add3, Aff3, Akap13, Als2cl, Art2b, Atp1a1, Bach2, Bicdl1, Btg1, Cbl, Ccdc107, Ccr7, Cd27, Cd2ap, Cd3d, Cd55, Chd4, Cotl1, Cox7a2l, Creb5, Ctrc, Dennd2d,
Dgka, Dph5, Dpp4, Eef1a1, Eef1b2, Eef1g, Eef2, Eif3h, Eif4a1, Eif4b, Elovl5, Emb, Ephx1, Evl, Fam169b, Fam78a, Fau, Foxo1, Foxp1, Gm10275, Gm15500, Gm7536, Gm9843, Gramd4, Grk6,
Gtf2i, Hnrnpa1, Ift80, Igfbp4, Ikbke, Il6ra, Il6st, Il7r, Impdh2, Inpp4b, Ipcef1, Itga6, Itgae, Kbtbd11, Kcna2, Klf13, Lars2, Lef1, Limd2, Ltb, Ly75, Map4k4, Mdn1, Mettl9, mt-Atp6,
mt-Co1, mt-Co3, mt-Cytb, mt-Nd1, mt-Nd2, mt-Nd4, mt-Nd5, mt-Nd6, Mybbp1a, Myh9, N4bp2, Naca, Nap1l1, Myc, Nop53, Npc2, Npm1, Cnp, Nsa2, Patj, Pde4d, Pdk1, Pecam1, Peli1, Pik3ip1,
Ppm1h, Prkcb, Prrc2c, Rack1, Rapgef6, Rasgrp1, Rassf2, Rbm38, Retreg1, Rflnb, Rgs10, Rhoh, Rnf144a, Rnf213, RP24-560O24.2, Rpl10, Rpl10a, Rpl11, Rpl12, Rpl13, Rpl13a, Rpl14, Rpl15, Rpl17, Rpl17-ps8,
Rpl18, Rpl18a, Rpl19, Rpl21, Rpl22, Rpl22l1, Rpl23, Rpl23a, Rpl24, Rpl26, Rpl27-ps3, Rpl27a, Rpl28, Rpl28-ps1, Rpl29, Rpl3, Rpl30, Rpl31, Rpl31-ps8, Rpl32, Rpl34, Rpl35, Rpl35a, Rpl36, Rpl36al, Rpl36a,
Rpl37, Rpl37a, Rpl37rt, Rpl38, Rpl39, Rpl4, Rpl41, Rpl5, Rpl6, Rpl7, Rpl7a, Rpl8, Rpl9, Rplp0, Rplp1, Rplp2, Rps10, Rps11, Rps12-ps3, Rps13, Rps14, Rps15, Rps15a, Rps16, Rps17,
Rps18, Rps19, Rps2, Rps20, Rps21, Rps23, Rps23-ps1, Rps24, Rps25, Rps26, Rps27, Rps27a, Rps27rt, Rps28, Rps29, Rps3, Rps3a1, Rps4x, Rps5, Rps6, Rps6-ps4, Rps7, Rps8, Rps9, Rpsa,
Rras2, Saraf, Satb1, Scml4, Selenop, Sell, Sesn3, Setx, Sh3bp5, Shisa5, Sidt1, Sipa1l1, Slamf6, Smc4, Sptbn1, Add1, Srebf2, Srpk1, Ssh2, St8sia1, Stk4, Tanc1, Tbl1x, Tcf20, Tcf7,
Tdrp, Tent5a, Tet3, Tgfbr3, Tgtp1, Timp2, Tmem38b, Tmsb10, Tnfsf8, Top2b, Tox, Tpt1, Tpt1-ps3, Trac, Trbc1, Treml2, Trib2, Tsr1, Ttc3, Tubb5, Uba52rt, Uba52, Usp28, Wdr43

Gene list: Klrg1 Memory Combine Short-Lived GSE152841 4
Study: GSE152841
